AA-54-WG39_1uM
Homo sapiens, Harmonizome dataset NIBR DRUG-seq U2OS MoA Box Gene Expression Profiles

Dose=1uM, 4-Aminobenzamide (Novartis, 76079)

Link: https://pubchem.ncbi.nlm.nih.gov/compound/76079
Set type: drug perturbation
Association: gene-drug perturbation associations by differential expression of gene following drug perturbation
Measurement: gene expression by RNA-seq

Increased expression (9):
- GNG5 (G protein subunit gamma 5)
- MYL2 (myosin light chain 2)
- EIF3F (eukaryotic translation initiation factor 3 subunit F)
- TRMT112 (tRNA methyltransferase activator subunit 11-2)
- ALDH7A1 (aldehyde dehydrogenase 7 family member A1)
- CDC20 (cell division cycle 20)
- VIM (vimentin)
- CCNE1 (cyclin E1)
- COX4I1 (cytochrome c oxidase subunit 4I1)

Decreased expression (9):
DHRS2 GLT8D1 FSTL1 ZNF335 KREMEN2 PDCD6IP FBXW7 KLF6 AP3D1
